# irinotecan DB00762 rat GSE11722 sample 2768

Organism: Rattus norvegicus
Source: Enrichr library Drug Perturbations from GEO
Set type: genes differentially expressed after treatment with a drug or compound
Resource: http://www.ncbi.nlm.nih.gov/geo/

Up-regulated or higher (379):
Svep1 C1h19orf48 Lpl Tcp11l2 Degs1 Rilpl2 Foxq1 Cnot7 P2ry10 Bambi Nxpe4 Ccl2 Apobec1 Rac2 Ppp1r15a Elk4 Pdk4 Aldh1a3 Hmgcs1 Ccnl1 Evi2a Ptprc Il1r2 Sphk1 Ackr3
Ankrd10 Dbr1 Gzmb Flna Anxa5 Pdzrn3 Pou2af1 Errfi1 LOC100912996 Gadd45b Ddit4 Hes1 Pstpip1 Cdo1 Bcl6 Glycam1 Nipsnap2 Fzd1 Klf9 Echdc1 Slc2a1 Spidr Irs2 Ly6c Xlr4a
Mrgbp Cxcl1 Sit1 Txnip Mapk6 Slc9a3 LOC100364467 Abcd3 Hbb-bt Tiparp S100b Adck5 Clu Cbll1 Areg Tmem123 Flcn Epb41l4a Col4a5 Hibch Abi3bp Tmem252 Lalba Ces1d Sowahc
Lyve1 Siral2 Sat1 Trim34 Dusp2 Sh3bp5 Slc26a3 LOC290071 Cdkn1a Tacc1 Srsf5 Zfp395 Med7 Pnn Atg12 Pigc Akap8 Ccdc68 Etl4 Sncg Noct Ankrd49 Per1 Arsl Zfp36
Gpnmb Ngrn Slc46a3 LOC100362543 Gast Cfl2 Tmem171 Ccl20 Cish Ca3 Fkbp5 Birc3 Glrx S1pr1 Loxl1 Col5a2 Lratd1 Ankrd44 Exo5 Tubb2a Herpud1 Depdc7 Cd53 Ccl21 Klf6
Fxyd5 Rhob Tigd3 Nherf4 Klf2 Cipc LOC100912086 Slfn2 Zfp354a Sfxn3 Btg1 Zfp386 Chsy1 B3galnt1 Dynlt3 Hexim1 Gadd45g Prpf39 Ubd Laptm5 Igh-6 Clec14a Trappc2 Tmcc3 Neurl3
Ptgs2 Gga2 Ogfrl1 Fabp4 Plk2 Lum Tnfrsf14 Msmo1 Aspn Dusp14 Tmsb10 Zfp868 Tp53rkb Atf4 Tcim Nktr Chac1 Jun Gbp2 Alas1 Cd79b Ivns1abp Dusp1 Dixdc1 Pgam5
Tspyl1 Prmt2ip Amd1 Tcf7 Mnda Ccdc125 Cyp27a1 Grem1 Trim35 Eif4a2 Ccdc62 Il2rg Ddit3 Thrsp Mknk2 Septin10 Cxcl13 Ptprcap Btnl8 Lpar4 Trit1 LOC100363606 Bmal1 Tsc22d3 Abcc9
Egr1 Bbc3 Zfp36l2 Satb1 C1s Cd69 Map3k19 Cd83 Ltb Napsa Col3a1 Fdxacb1 Cxcl16 Gtf3c3 Klrb1b Nnat Msn Arrdc4 Mmp12 Ifngr1 Adamts1 Rbm15 C13h1orf116 B3galt5 Tstd3
Wdr6 Fcgr2b Sparcl1 Postn Irf2bp2 Cxcl11 Ypel3 Wsb1 Folr1 Gsn LOC100909675 Zfas1 Limd2 Dnajb1 Gsta1 Trim14 Srsf6 Hsd17b13 Hspb1 Ighg1 Ets2 Moxd1 Lgals1 Inpp5b Edn1
Slc38a2 LOC100912093 Fam43a Zfp267 Lat Arl4d Tgif1 Fn1 Pdp1 Tbc1d24 Cebpd Cryab Crem LOC100912041 Rgs2 Nr0b2 Insig1 Cebpb LOC102549726 Cxcr4 Lcp1 Idi1 Nemp2 Il4r Topors
Fcmr Adipoq Trafd1 Klf10 Ms4a1 Cfd Sgk1 Uspl1 Depp1 Sun2 Cd48 Il7r Ip6k2 Ccl9 Ier3 Colec12 Snhg4 Coro1a Cr2 Ccng1 Cyp2u1 Arl4a Cav1 Mfap4 Ctla2a
Krt10 Rasl11b Helb Zfp367 Hbb-b1 Trib3 P4ha1 Tfcp2l1 Rgs4 Nfkbia Paxbp1 LOC100912446 Bhlhe40 Sult1a1 Cyyr1 Il22ra2 Zc3h7a Cav2 Tnc Ypel5 Gzmbl3 Ier5l LOC100910776 Utp3 N4bp2l1
LOC100910406 Hspb6 HBA1 Ccdc134 Enpp2 Zfp51 Nfatc1 F3 Reg3b Cldn8 Cc2d1b Fabp6 Gdf15 Nr4a1 Mad2l1bp Dusp6 Rgs1 Elmod1 Btnl5 Mfge8 Ptbp2 Vcam1 Vhl Ubc Rmi1
Sertad1 Sorbs2 Ttpal Sell Gas5 Nop53 Rgcc Ramp3 Vim Cdt1 Net1 Ptn Eif1 Ccn1 Map3k8 Gem Ier2 Gadd45a Fcgr2al1 LOC100912219 Hbbl1 Stxbp3 Rtp4 Pim3 Proser1
Klhl24 Ltbp1 Dmpk Reg3g

Down-regulated or lower (221):
Abcb1a Abcb1b Abcc2 Abhd2 Abhd4 Ace Acsf2 Acsl3 Acta1 Adgrl2 Agpat1 Akp3 Aldh1a1 Aldh1a7 Aldh1b1 Aldh3a2 Angptl4 Aplp1 Aqp3 Aqp7 Atf3 Atp8b1 Bco1 Cbl Cck
Ccng2 Cdc14a Cdca8 Cdhr1 Cemip Cideb Cldn7 Clic5 Cndp2 Coq3 Cpt2 Creb3l2 Cry1 Cuedc1 Cyp1a1 Cyp3a23-3a1 Cyp4a1 Cyp4a3 Cyp4b1 Dbp Cep295nl Dgat2 Dgkh Dll1 Dnmbp
Dsg2 Duox2 Eepd1 Efcab14 Elovl6 Entpd5 Epb41l3 Ephx1 Epn1 Ezr Fa2h Fam13a Fcgbp Fchsd2 Fhip2a Flnb Fmo4 Fosb Gata5 Gdnf Ggt1 Ghrl Gip Gna11 Gp2
Gpd1 Gpd2 Gprc5a Gramd1b Gramd1c Gstm2 HIST1H2BH Hacd3 Hdhd3 Hic1 Hist1h2af Hopx Igsf3 Igsf9 Jag1 Kcnk10 Klk1 Lama2 Lamb3 Lingo4 Lipa Lnx1 LOC100361467 LOC100363014 LOC100911349
Ube3al1 Mgam LOC684841 Lpar3 Lpar6 Lpgat1 Lpin2 Marchf3 Mcpt1 Mme Msl2 Muc17 Mxd1 Myc Mypn Nfe2l2 Nherf1 Nhlrc2 Nol3 Nt5e Nuak2 Onecut2 Pals1 Parp8 Pcdh1
Pck1 Pdzk1 Apeg3 Peli1 Per2 Pex11g Pex3 Pfkl Pggt1b Phospho1 Pmp22 Por Pou2f1 Pparg Ppargc1a Ppp1r1b Pptc7 Prkg2 Prb3 Prss35 Ptpro Pusl1 Rab11fip3 Rab30 Rapgef2
Rapgef5 Rbm25 Rdh7 Rec114 Bfar Rcor1 Tmbim7 Clmb Rhoxl Ripk4 Rock2 Ropn1l Rps6ka5 Rsrp1 Samd8 Samhd1 Sbspon Scel Scfd1 Sec22a Sec31a Sgk2 Slc15a1 Slc16a10 Slc16a3
Slc20a1 Slc22a5 Slc25a10 Slc27a2 Slc28a2 Slc2a5 Slc40a1 Slc43a2 Slc4a10 Slc4a7 Slc5a1 Slc5a12 Slc6a8 Slc9a4 Smlr1 Spef2 Srm Stard13 Stk17b Susd2 Tasp1 Tbc1d10a Tcf21 Them4 Tifab
Tmem120a Tmem45b Tnfrsf1a Tnfrsf21 Tomm40 Tppp Tppp3 Trdmt1 Treh Trim25 Tspan7 Txnrd1 Ugt2b15 UGT2B17 Vdr Wdr19 Wfdc21 Wnt4 Yars2 Znf750 Zswim6

Study: GSE11722
